HD Grade 3 Markers In Human Frontal Lobe BA4 (HG-U133B) GSE3790
Homo sapiens, Enrichr library HDSigDB Human 2021

Study: GSE3790
Set type: gene signatures collected for Huntington's disease research
Resource: https://www.hdinhd.org/

Genes (300):
ABI3BP, ACSL5, ADCYAP1R1, AGO2, AGPAT3, AHCTF1, AK4, AK4P3, AKIRIN1, AKT3, ANAPC4, ANGPTL4, ANKRD11, ANKRD22, ANKS1B, AP4S1, ARB2A, ARFGEF3, ARHGAP23, ARHGAP42, ARX, AZI2, BACE1, BANP, BBX,
BCR, BMPR2, BRD10, BRD4, BRWD1, CA13, CAB39L, CABLES1, CACHD1, CACUL1, CADPS, CALHM6, CALN1, CASK, CASR, CBX5, CCDC25, CCDC50, CCDC88C, CDIP1, CELF4, CEP70, CFAP91, CLCN5, CMTM4,
CP, CPEB4, CPNE8, CRB1, CREBRF, CRISPLD1, CTU2, DCUN1D1, DDIT4L, DDX21, DENND11, DHX36, DIS3L2, DISP2, DNAH1, DNAJB14, DNAJC1, DNAJC27, DOCK7, DTX3L, DUBR, DYNC1H1, EIF1AD, EMP2, EPC1,
EPG5, EVI5L, EYA3, F11R, FAM110C, FAM117B, FAM168B, FAM184B, FAM20C, FARP1, FBXO10, FBXO45, FER, FGD4, FIGN, FLT4, FNDC3B, FOSL2, GABRB3, GABRG1, GALNT15, GALNT16, GALNT2, GATAD2B, GCC1,
GGT7, GLIS2, GNA14, GXYLT2, HACD3, HEPACAM, HERC2, HIPK2, HNRNPU, HS3ST3B1, HSPA12B, IFFO2, IGDCC4, IKZF1, INTS10, INTS6L, IP6K2, IRF2BP2, IRF2BPL, IRGQ, ITPRIPL2, JMJD1C, JMY, KAT6A, KBTBD12,
KCNC2, KCNK9, KHDRBS3, KLF12, KLHL15, KMT2A, KMT2C, KMT2E, L3MBTL3, LANCL3, LARP4, LARP4B, LONRF2, LRRC3B, LUC7L, LZTS2, MACO1, MALAT1, MASP1, MED13, MED26, MFHAS1, MIDEAS, MIDN, MIEF1,
MIMS2, MPHOSPH8, MPRIP, MRPL30, MRPS10, MS4A6A, MS4A6E, MTPAP, MYCN, MYO5A, NADK2, NCS1, NFATC2, NGB, NHS, NKAIN4, NOP58, NR2F2, NSD3, OSBPL8, OTULIN, PBDC1, PCDH18, PHPT1, PIK3AP1,
PIK3C2A, PIRT, PLEKHA2, POFUT4, POMGNT1, PPARA, PPM1A, PPP1R18, PPP1R9A, PPP1R9B, PPTC7, PRDM16, PRDM16-DT, PRKG1, PTPN21, PTPRB, PURB, QTMAN, RAB12, RASD1, RBM17, RBM33, RBM48, RBSN, RDH10,
RELL1, REPIN1, REXO2, RIMKLA, RNF135, RNF144B, RPL18, RPL22L1, RSF1, RSPH3, RUNX2, S1PR3, SAV1, SCARA3, SCN8A, SDCCAG8, SECISBP2, SEPTIN11, SERBP1, SESTD1, SEZ6, SFMBT2, SFXN5, SLAIN2, SLC11A2,
SLC14A1, SLC15A4, SLC26A2, SLC44A3, SLC7A14, SLITRK4, SMAD1, SMAD4, SMAD5, SMOC1, SNTG1, SNX9, SOCS3, SP4, SRGAP2, SSU72, ST8SIA4, STEAP4, STK35, STRBP, SYT7, TAOK1, TESPA1, TFAM, TGFB2,
TGFBR1, THUMPD3, TIAM2, TMED10, TMED4, TMEM164, TMEM170A, TMEM200C, TMEM25, TMOD3, TMTC1, TNRC6B, TRIM47, TSHZ2, TTBK2, TTC39C, TTLL11, TUSC1, UBAC2, UBE2H, UBQLN4, UHMK1, USP32, USP37, USP47,
USP51, USP6, UTP23, VASN, VIPAS39, VIRMA, VPS13B, WDFY1, YAP1, ZBED5, ZBTB10, ZBTB33, ZBTB4, ZC3H6, ZDHHC22, ZDHHC9, ZNF106, ZNF148, ZNF322, ZNF397, ZNF420, ZNF436, ZNF507, ZNF800, ZYG11B
